# Saquinavir_HepG2/C3A

Organism: Homo sapiens
Source: Harmonizome dataset Tahoe Therapeutics Tahoe 100M Perturbation Atlas
Set type: drug perturbation
Association: gene-drug perturbation associations by differential expression of gene following drug perturbation
Measurement: gene expression by RNA-seq

Saquinavir perturbation in HepG2/C3A cell line (Tahoe Therapeutics)

Increased expression (100):
- ITGA2 (integrin subunit alpha 2)
- EHBP1 (EH domain binding protein 1)
- PLCB1 (phospholipase C beta 1)
- RERE (arginine-glutamic acid dipeptide repeats)
- GBE1 (1,4-alpha-glucan branching enzyme 1)
- GPC3 (glypican 3)
- TPT1 (tumor protein, translationally-controlled 1)
- MAML2 (mastermind like transcriptional coactivator 2)
- NAP1L1 (nucleosome assembly protein 1 like 1)
- HSP90B1 (heat shock protein 90 beta family member 1)
- ASPH (aspartate beta-hydroxylase)
- GK (glycerol kinase)
- ATP1B1 (ATPase Na+/K+ transporting subunit beta 1)
- FOXP1 (forkhead box P1)
- PLOD2 (procollagen-lysine,2-oxoglutarate 5-dioxygenase 2)
- CP (ceruloplasmin)
- GPC6 (glypican 6)
- ELL2 (elongation factor for RNA polymerase II 2)
- SORL1 (sortilin related receptor 1)
- ENO1 (enolase 1)
- RPLP0 (ribosomal protein lateral stalk subunit P0)
- RPL26 (ribosomal protein L26)
- FNDC3B (fibronectin type III domain containing 3B)
- KDM3A (lysine demethylase 3A)
- EIF4G3 (eukaryotic translation initiation factor 4 gamma 3)
- RALGAPA2 (Ral GTPase activating protein catalytic subunit alpha 2)
- RPS8 (ribosomal protein S8)
- MALRD1 (MAM and LDL receptor class A domain containing 1)
- TAS2R14 (taste 2 receptor member 14)
- DUSP6 (dual specificity phosphatase 6)
- MAGI2 (membrane associated guanylate kinase, WW and PDZ domain containing 2)
- STAT1 (signal transducer and activator of transcription 1)
- EXT1 (exostosin glycosyltransferase 1)
- ATXN1 (ataxin 1)
- GMDS (GDP-mannose 4,6-dehydratase)
- IGF2BP2 (insulin like growth factor 2 mRNA binding protein 2)
- MBNL2 (muscleblind like splicing regulator 2)
- SAMD4A (sterile alpha motif domain containing 4A)
- TBC1D22A (TBC1 domain family member 22A)
- PTTG1IP (PTTG1 interacting protein)
- RPL11 (ribosomal protein L11)
- PITPNC1 (phosphatidylinositol transfer protein cytoplasmic 1)
- RPS24 (ribosomal protein S24)
- EPAS1 (endothelial PAS domain protein 1)
- LDHA (lactate dehydrogenase A)
- AGAP1 (ArfGAP with GTPase domain, ankyrin repeat and PH domain 1)
- DCBLD2 (discoidin, CUB and LCCL domain containing 2)
- KLF6 (KLF transcription factor 6)
- GRB10 (growth factor receptor bound protein 10)
- ARFGEF3 (ARFGEF family member 3)
- TM4SF1 (transmembrane 4 L six family member 1)
- RPS12 (ribosomal protein S12)
- RIGI (RNA sensor RIG-I)
- OSBPL10 (oxysterol binding protein like 10)
- MACF1 (microtubule actin crosslinking factor 1)
- PARD3 (par-3 family cell polarity regulator)
- RPL30 (ribosomal protein L30)
- TNS1 (tensin 1)
- SVIL (supervillin)
- RPS27A (ribosomal protein S27a)
- SNTB1 (syntrophin beta 1)
- ATP10A (ATPase phospholipid transporting 10A (putative))
- RPL37A (ribosomal protein L37a)
- HSPA5 (heat shock protein family A (Hsp70) member 5)
- ARL6IP1 (ARL6 interacting reticulophagy regulator 1)
- ZFAND3 (zinc finger AN1-type containing 3)
- USP34 (ubiquitin specific peptidase 34)
- ACSL3 (acyl-CoA synthetase long chain family member 3)
- CRY1 (cryptochrome circadian regulator 1)
- IRF2BP2 (interferon regulatory factor 2 binding protein 2)
- P4HA1 (prolyl 4-hydroxylase subunit alpha 1)
- LPP (LIM domain containing preferred translocation partner in lipoma)
- SPTBN1 (spectrin beta, non-erythrocytic 1)
- SP100 (SP100 nuclear body protein)
- ACSL4 (acyl-CoA synthetase long chain family member 4)
- DSCAM (DS cell adhesion molecule)
- NFAT5 (nuclear factor of activated T cells 5)
- BIRC6 (baculoviral IAP repeat containing 6)
- ARFGEF2 (ARF guanine nucleotide exchange factor 2)
- DNAAF9 (dynein axonemal assembly factor 9)
- RACK1 (receptor for activated C kinase 1)
- RUNX1 (RUNX family transcription factor 1)
- GCLC (glutamate-cysteine ligase catalytic subunit)
- TNFRSF10B (TNF receptor superfamily member 10b)
- TNRC6B (trinucleotide repeat containing adaptor 6B)
- TGFBR2 (transforming growth factor beta receptor 2)
- MDM2 (MDM2 proto-oncogene)
- FAM107B (family with sequence similarity 107 member B)
- FERMT1 (FERM domain containing kindlin 1)
- RNASET2 (ribonuclease T2)
- ENKUR (enkurin, TRPC channel interacting protein)
- RPL35A (ribosomal protein L35a)
- STAU1 (staufen double-stranded RNA binding protein 1)
- SUPT3H (SPT3 homolog, SAGA and STAGA complex component)
- LAMA4 (laminin subunit alpha 4)
- MTSS1 (MTSS I-BAR domain containing 1)
- IGF1R (insulin like growth factor 1 receptor)
- SYNE1 (spectrin repeat containing nuclear envelope protein 1)
- ELF2 (E74 like ETS transcription factor 2)
- SPSB1 (splA/ryanodine receptor domain and SOCS box containing 1)

Decreased expression (100):
IGF2 SERPINA1 C3 SERPINA3 AKAP12 SERPINE1 TIMP1 IGFBP1 FN1 TMSB10 APOA2 RPS6 VEGFA POTEF ATP1A4 PDIA3 MYH9 P4HB APLP2 ITGAV LYZ HMGA1 APOA1 TPM4 CAMK2N1
ACTN4 MT2A S100A9 DST PCBP2 PTPRM RPS23 KIF1B CALD1 NCOR2 CYB5R3 MATR3 RBPJ TPM1 LRRTM4 PPIG ICAM1 MYO1B CCNL1 GLS2 EIF5B PKM APOH SOX5 SLC11A2
INSIG2 GNAS IWS1 DDX5 ID2 LAMB1 YY1 BIRC3 ADAM9 YAP1 PHLDA1 RSF1 CST3 LRPPRC EIF4G1 PFN1 VIM RNF43 BNIP3 RNASEH2A GOLGA4 KRT19 PUM2 DDX24 MARCHF7
KDM6B BCLAF1 PLA2G2A CDH2 PLIN2 FOSL1 UBXN4 PSMD12 DIAPH1 SRRM2 RAP1B BRD2 HSPG2 RPL3 TNIP1 TAPBP PCM1 GSE1 FKTN ANXA3 ABCF1 CCT3 RPL8 HSP90AA1 PTPN12
